CITED2 (DataSet_02_038)
Homo sapiens, KnockTF

Method: differential expression after knockdown or knockout of a transcription factor or cofactor; direction is not given

Most changed genes, in the source's order (500):
CD300LG, KRT78, B3GALT5, CHIT1, CHRNA3, PRTG, PARVG, KCNQ2, DTX1, PADI1, GRIK3, TMC1, SIDT1, GOLGA6A, LILRB1, FAT3, GGTLC2, MUC6, DPYSL5, MOG, ALOX15, LILRB4, EGFR, CALCRL, PRKG1,
ISM2, PROM2, VCAN, AGXT, A2M, PRELP, LOC100240735, BMP7, TAF1L, CDYL2, DCC, NOS1, PSD3, SRL, CNTNAP3, ADAM12, DBH, PDE1A, COL16A1, AP1M2, USH2A, LIN7A, HOOK1, TMEFF2, ABCA9,
RGS6, BCAR4, SCNN1B, RIMKLA, TMEM26, PODN, INMT, NLRP3, ACOX2, ZNF462, SEMA3E, HMGA2, COL20A1, ESR1, ABCG5, FREM2, GOLGA6B, LOC100129935, NXPH1, CXCR1, SPNS3, ATP6V1G2, NECAB2, DTX3, PCA3,
CDH6, OR10H1, PEG3, NHERF4, B3GAT1, SLC47A1, CD34, TMEM132C, FHL1, AHR, SPP1, MYO5C, TDRD10, KLK5, KCNH6, CD163, LRRC19, RAPGEF4, GNLY, FXYD6, ITK, H4C12, ADCY2, SLC34A1, DCLK1,
RGS8, FBXO40, PAWR, ALOXE3, ITPK1-AS1, ADRA2B, LOC613038, BARX2, CHI3L2, TTLL9, HUNK, IL22RA1, GLDC, PKHD1L1, GABRP, EFEMP1, ZMAT4, KRTAP5-3, RPL31P11, SPDYA, FA2H, MRGPRG, RIMS4, ANGPTL2, MAP9,
LRRC15, FAM47A, BEND4, PAX5, KRTAP5-8, KLK9, PCBP3, KCNC2, IGLL1, GRIA3, NCAN, CELA3A, PLCB4, HOXD3, ERMN, LSP1, CNTN5, GRIN2A, LOC339803, ALDH3B2, SFTPB, WWC1, ZAN, LRRN3, ZHX2,
GPC5, MAP7D2, GCNT1, MEG3, SULF1, FCAR, POU5F1P3, EPHA1, SLC22A7, F2, ITIH3, RAET1K, GALNT17, MYL11, KRTAP11-1, IGFBP3, FAM111B, RHCG, LGI3, SEZ6, CX3CL1, MYO10, ZNF831, DPP6, FLG,
ECE2, CRIP3, RSPH10B, RAB39B, AQP2, OR1L8, RIMS2, SLC22A6, TRIM31, ZNF705D, KCNJ18, AZGP1, CRHR1, CHST8, TCEAL7, NANOS2, CYP2B6, KRTAP10-10, SHANK2, RET, GARIN3, RUFY4, OR4D11, TMEM121, ATP6V0A4,
EPB41L3, COL2A1, LRRC4C, ROBO4, PPEF2, FCRL3, GLB1L3, OR1A1, RYR2, KRT17, SMO, SLC5A10, ETV3L, SLC7A9, CRX, KLK3, LIMS3, CD6, LY9, CNTN2, GEM, MSH4, RASGRF1, CACNG4, ZNF302,
IRAK3, KLF8, DPYSL3, IGFBP2, PRG4, ATP10B, OPN1SW, CLDN19, RAET1E, TAGAP, STOX2, OR2T12, OR6B1, PLCXD2, UPK2, ZNRF4, LY6D, GLOD5, AUTS2, CCDC110, FAM20C, LENEP, CABLES1, NPTX2, NPAS3,
ANKRD20A4P, SPON1, ENAM, OVOL1, ANKRD44, VSX2, CLCA2, ZNF471, L3MBTL4, ZNF479, KRT19P2, ATP1A2, TFAP2C, ATP6V1B1, ANKK1, ZFP91-CNTF, ASB2, ABCG4, ABCC8, MPPED2, SEMA3C, P2RY10, HAL, MGP, ST6GAL2,
CMTM5, IHO1, CHST13, OR2V2, ARSI, OR5K1, OR4D10, PKD1L3, HGFAC, RBP1, BDH1, GJA4, OR1K1, FBLN7, RAB41, GBX1, DLGAP2, HDAC9, LILRB5, IGSF22, ABCG2, KIAA1755, AMOT, DBIL5P2, JAG1,
GJC1, TNC, PPARGC1A, LPO, GAS2L2, LOC100130950, ACTL6B, FER1L4, FAM153A, PSMB11, SLC12A3, NR5A2, CCL25, DZIP1, MYOM3, CPNE9, SPAG17, LEP, TMPRSS6, CCR2, PDE6A, GNAT2, SHISA9, GPR179, CTRB2,
GPX2, TIMP2, GPR32, LMAN1L, BEAN1, PDE6C, ZNF423, CLNK, PRMT8, GHR, MYRF-AS1, CGNL1, ACRV1, PADI3, CGN, NR1I2, PLA2R1, ZMAT1, OR5AU1, LRRC10B, PCDHA10, FBN3, NLRP12, PLA2G2F, CSH2,
NOXO1, PPAN-P2RY11, ALB, SPATA21, RGR, ZNF382, ADRB1, ADCY1, SLC22A11, CCDC40, SLC22A16, BOLL, OR4D9, FAP, SLC6A4, DMP1, ADAMTSL3, DCST1, TMIGD2, DPY19L2P2, C9orf153, ENPP7, MLLT3, SLC1A2, S1PR4,
FAM151A, TMEM174, PGPEP1L, FAM47B, IRF5, SLC5A11, OR10H5, DIO2, PDZD4, LCT, GRM4, B3GNT7, SDR16C5, UMODL1, CACNA1A, VRTN, RBFOX1, DDX25, ZNF704, SACK1C, ADAMTS19, NPNT, CALHM3, SORCS2, PRPS1L1,
SNCAIP, FBP2, ALLC, AMOTL2, DNAI7, TIAM1, TREML1, KLRG2, OR4D2, ARMS2, LILRP2, RDH12, THSD7A, BMAL2, RIMBP2, TBX21, COL5A3, IGSF9B, PCDH11X, SRPX2, OGN, LOX, C1orf21, CNNM1, EDN2,
ATP13A4, RAI2, MRO, KLRD1, GARIN1B, PAQR5, MALL, GFRA1, MEGF11, LRRC43, B3GALT2, SGSM1, GDNF, TCERG1L, NLRP8, HEPHL1, WBP2NL, FAT4, CES1, LOC283731, OC90, RAB36, USH1C, ELN, IQCF2,
SPACA4, SPSB4, KIR3DX1, DMKN, CACNA1D, PRG3, FFAR2, TMEM151A, GRM1, CRISPLD2, MARCHF11, FOXD4L5, FBXO16, CYP4B1, OR4F21, EYA4, CALML6, CCDC85A, CDH3, CCKBR, EPB41L4A, LMX1B, FLI1, EFNA5, ZNF676,
SIRPB2, CHRNG, OR14J1, SPMAP1, CMTM7, COL5A1, ADARB2, CLMB, CIROZ, CD244, CLDN3, IGLL5, GP2, TNFSF12-TNFSF13, POU4F3, CCL22, LIM2, CAPN11, PKD1L1, HTR3A, SUSD5, LINC02694, ARSJ, SEPTIN4, ZNF829
